# STK38 knockdown 96h HA1E

Organism: Homo sapiens
Source: Enrichr library L1000 Kinase and GPCR Perturbations
Set type: genes differentially expressed after knockdown, knockout, mutation or overexpression of the named gene
Resource: https://clue.io/

Up-regulated or higher (300):
LCMT2, MEOX1, PRLH, ARHGEF11, PDXDC1, HPS6, KIF25, CCL23, PAK1, ARFGAP1, PI4K2A, QTGAL, MAST2, MPL, LIMK1, CD68, JAKMIP2, TOP3B, F10, EPHB2, SLC61A1, RDH8, C2CD5, BMP7, AMACR,
AKAP6, DOCK5, MTUS2, SNX29P2, CHPF2, DLX4, MAPK1, ITGB1, FAM120C, KIF25-AS1, AKAP5, NTN3, SLC67A2, CRIP1, ASMTL-AS1, JAK2, SNTB2, TRBC2, CDK5R1, LOC100507009, TEX13A, RAP1GAP, LONRF3, DHRS7, MON1B,
STK38, PCNX2, MAP2K5, RABEP2, CRYBB3, H2BC15, CPLX2, ABCD4, TCL6, TMF1, TIMM50, UNC45A, TLX1, SYNJ2, ID2B, TUBGCP3, C22orf31, GPR107, ARHGAP1, TBL2, ATF7IP, ZNF710, CR1, GOLGB1, PHC3,
SRP14, TAOK3, ASB7, IKBKB, FLJ42627, CACNB1, NRDE2, TBC1D13, LZTR1, CDKN2D, BRF2, SLC35H1, SOX30, CD209, LOC100131510, LINC00260, IVD, CIRSR, RGS12, SAGE1, SLC9A7, BCAP29, AFF2, BCORL1, ARHGAP24,
SLC35F6, OCLM, DRD2, ADAMTS13, CHD9, NTF3, ARR3, EXD3, ANKS1B, SNRNP200, ARMC7, ACVR1B, LOC646934, AVPR1B, CYP2R1, GALK2, SIRT4, MATN4, KLHL22, PDCD6, RFPL3S, IL19, VSX1, NEU2, ZFP64,
DCAF7, ZNF484, HYAL3, CLCN1, PDZD7, SLC18A3, RPL10, VPS53, NOTCH2, CDH7, LRTM1, TUT4, AGL, REPS1, TNIP3, CRYGD, FMOD, OSBPL10, PADI4, CSF2, ZNF358, MRTFA, MATN1, IST1, OR12D2,
BCL2L10, NCOA3, TRPV1, VAC14, ZFYVE26, GCC2, FAM174B, MAGEB3, ZNF205-AS1, PRKCG, PTPRU, ENTPD7, CCDC85C, ZNF638, TEX28, SNAPC5, RBPJL, PACC1, VPS33B, GPATCH1, GBF1, ADCYAP1R1, RPS27A, TRIM33, GP6,
HOXA3, LYPLA2, RBKS, ATP11A, PSG1, CPLANE2, GRTP1, IL3, TEX12, NSD3, STAM2, KRT19P2, IGF2R, TP53TG5, EIF4ENIF1, SLC9A8, WRNIP1, ELMO2, NRP2, HTR7, ESS2, OR3A2, ZNF384, PPARD, SIPA1L3,
WIPI2, SNAP25, EGFR, ITGB3, DRICH1, LOC100134713, NUP50, KCNA4, NOS2, NRP1, IL17A, HIC2, TMEM214, CDH22, ARAP3, MGC12488, SPP1, RIPOR2, EFCAB11, ASCL2, IL11, AMPD3, HEXA, AFG2B, FAM66D,
DNASE2B, IRGC, LDLRAD4, GDNF, AMELY, OTUD4, TNFRSF10C, TAS2R7, LINC01711, BAZ2B, GUCY2D, ARPC2, DDO, BAIAP2, MMRN1, AMELX, FGF23, LOC100294145, PDX1, P2RX3, P2RX2, PIK3C3, KLHL1, CYLC1, KIAA0408,
MOSPD2, TNIP2, AACS, UNC93A, CDK5R2, BTNL2, MAGI1, HOXA6, MYT1L, DOCK3, TBCD, ABHD8, ZNF385D, LOC284244, GPR6, GEMIN7, ERP44, KCNIP1, ATXN3, LHX5, IL10, CCNT2, GTPBP10, SLC5A4, FOXD2,
DOCK10, WDTC1, RSU1, ULBP2, THRA, SLIT1, DENND5B, AKIRIN2-AS1, HOXD9, TMPRSS6, SEMA6D, HNRNPA1, SLC15A1, ERG, GP5, CACNA1I, LOC100287483, CDC42EP2, SERPINB10, MYO7B, TBX10, HERC2, BTNL3, TLL2, RNF114

Down-regulated or lower (300):
POFUT2, SLC6A5, FAM76A, RPLP0, RPS4Y1, BRSK2, SSX2IP, ALAS1, IFT38, TUBB4A, ZNF473, UPK2, FER1L4, FAM149B1, EWSR1, PRRG2, CCDC134, ITGA9, MATCAP2, H4C4, APBB1, EEF1G, PSMD1, APBA1, RPS10,
MED16, B9D2, PSMB6, ACADSB, DUS4L, TNFRSF25, TRGV5, OARD1, HIKESHI, GJA1, MC1R, PLA2G3, INHA, URB1, FASLG, TOPORS, PNPLA4, PLEKHH3, PRKD1, ADGRF1, MIOS, ZBP1, MSH6, NPAT, CST8,
GPR173, VPS11, ENTR1, IL37, CLPX, TIMM10B, RPS6, APBB3, DHX34, NLGN3, TRIM48, RUNX1, QSER1, GRM1, PRKCQ, PSMD2, H2AP, PFN1, ZNF287, RASGRF1, ZSCAN32, CFAP44, C3orf18, KRTAP5-9, SLC19A4P,
TOP3A, NRG2, CHTOP, HTR1D, SETMAR, AKAP8L, SENP3, UBE2D2, RGS11, ZNF286A, TES, ZNF134, FGF3, MRPS27, RFC3, IRAK4, POLR1E, CBLN1, PCDHGC3, FGF6, HSPA4, PLAAT2, RPS14, PYGO1, HSDL2,
FUBP3, ADAMTSL4, RGR, TAX1BP1, RPL30, YTHDC2, DTWD1, ASIC4, SCGB2A1, TMCO6, AUNIP, ZNF639, PXDN, ZC4H2, RFX3, STK3, FRS3, PRPH2, ATP5F1D, ATF6B, ENOPH1, GOLGA8G, VPS4A, DHRS12, DYRK1A,
RNF208, PRMT3, H2BC14, API5, CDC25C, NEU3, TMEM151B, MAP3K14, POTEKP, MATR3, C1orf159, JAK3, KPTN, CDK16, ATXN10, MAP3K13, VAMP2, COPS3, CD22, AIMP1, BCKDHB, HUWE1, CSH2, LIPE, GUF1,
ELL, GUCA1B, SKIC3, C1orf21, CASP3, FKBP4, GEMIN2, STK25, GUCY2F, CYP19A1, RFTN1, STIP1, PPIAL4A, SLC22A17, ARHGEF12, MTA2, ZSCAN12, ERBB3, CCDC85B, NUFIP1, DNPH1, LMTK2, GABRA6, SARS2, ADNP2,
GFRA3, ZNF335, PGM5, PCDHGA3, NFYA, ACTN3, NXT1, CRHR1, BFSP2, AZGP1P1, ZNF571, PAM16, TNKS, H2BC3, RPS3A, HSD3B2, TACR1, KIF24, MGAT3, PPP2R1B, CCT8, ADAM30, CRYBA4, DNA2, GMEB1,
NAE1, TFR2, ABCA4, EXOC5, MCM4, ZNF35, DDAH1, TAF7, H2AC4, TTLL1, BUB1, NCKIPSD, ZNF614, PIDD1, NPRL3, MPHOSPH6, DDX3X, EXTL1, GNG13, MAFB, WDR18, RASGRP2, GART, NTAQ1, ILRUN,
CENPO, USP16, CSDC2, DCAF17, COL19A1, MLST8, FBXO22, TTC12, METAP2, GATB, SLC11A1, TAF6L, OR7C1, DNM2, GPR162, DSCC1, TAF1, SETD4, HACD3, PKLR, PIAS2, RPS18, CHRNA6, CDK10, RHOT2,
NUDT21, WDHD1, LOC100129250, WDR77, TMEM238L, SLC39A9, RPL41, RAD50, ERF, FANCA, ADAMTS8, PLK4, H3C3, RBM12, MED12, NFKB2, PREPL, VARS1, BIN3-IT1, TRD, RRP8, PDE11A, KRT37, TDRD3, KIF15,
ZKSCAN8, PPP5C, CRYAA, ZFYVE9, SCLY, MTNR1B, HLA-DRB4, HCG26, USP46, RPL27, KMT2A, BAZ1B, ACADVL, NUDT13, RNF8, ZNF79, CFAP410, ZNF280B, DVL2, C14orf93, DNAJA3, GPR45, TRPC7, SAA3P, PRY
